indometacin-5049
Homo sapiens, Harmonizome dataset CMAP Signatures of Differentially Expressed Genes for Small Molecules

Set type: small molecule perturbation
Association: gene-small molecule associations by differential expression of gene following small molecule perturbation
Measurement: gene expression by microarray

Increased expression (100):
AIM2, AIPL1, ALMS1, AMH, ANGEL2, ANGPTL2, ARHGAP35, ARHGEF38, ARPIN, BCAM, CA9, CD7, CD80, CDK10, CEP135, CHGA, CRAT, DDN, DOCK10, EDDM3A, ERC2-IT1, ESRRG, FBXO21, FCAR, FGFR1,
FZD1, GAL, GALR3, GJA9, GK3, GYPB, HEATR6, HFE, HLF, HSPA6, IGFBP5, IL12RB1, IRS4, ITGB1, ITIH2, ITPR2, KALRN, KCNN1, KIF25, KIF25-AS1, KLHL24, KLHL25, LDAH, LINC00115, LINC00260,
LRRFIP1, MAP3K13, MAPK11, MST1, MVB12B, MVD, NDRG2, NDUFB7, NEBL, NEUROD1, NEUROG1, NRAP, NRG1, NT5M, ORC5, PDGFRA, PDIA2, PHLDB1, PIK3IP1, PLIN2, POM121, POU6F1, PPFIA4, PSD4, PTPRCAP,
RAB40A, RGS12, RIC3, RNF122, RNF126P1, RPL35A, SFTPA2, SLC1A1, SLC34A2, SLC48A1, SLCO3A1, SLCO5A1, SMPD1, SRF, STK11, TAOK2, TLR4, TRIM33, TSPAN2, TSSK2, TTC12, VN1R1, ZFP2, ZNF222, ZZEF1

Decreased expression (97):
ABCA11P, ABHD4, ABHD8, ADAMTS1, ALKBH4, ALS2CL, B4GALNT1, BBOF1, BEX4, CA5B, CCNA1, CCP110, CENPQ, CLDN14, CLEC2B, CPNE7, CSF1R, CYP2R1, CYP7B1, EFNA3, EHF, ENTPD3, EPHA4, EPHX2, ETAA1,
ETNK2, ETS1, FA2H, FZD8, GALT, GLS2, GNB1L, GTF2I, H2AJ, H3C3, H4C3, HLA-J, HNRNPA3P1, HP1BP3, INF2, KCNG1, KLHL28, KRT4, LATS1, LMO7, MACF1, MANBA, MAPK12, MBTD1, ME3,
MKLN1, NFKBIL1, NME5, NOD1, NOL12, NUP62CL, PARD6A, PCYT2, PDE6C, PDZD2, PHEX, PIM2, PITPNM1, PLEKHM2, PLEKHO1, PLK2, PPP4R3B, PRR15L, PWAR5, RHOBTB2, RPL23AP32, RUNX1-IT1, SCD5, SCIN, SCN8A,
SERGEF, SH2D2A, SLC18A2, SLC35F6, SLC3A1, SPEG, STRN, SUGCT, SUV39H2, SYTL2, TOP6BL, TPST2, TRIM25, TSPAN1, USP18, WDR18, ZBTB44, ZNF350, ZNF37BP, ZNF408, ZNF552, ZNF668
